Markers Absent From Sst Chodl GABAergic Neurons PMID26727548
Homo sapiens, Enrichr library HDSigDB Human 2021

Study: PMID:26727548
Set type: gene signatures collected for Huntington's disease research
Resource: https://www.hdinhd.org/

Genes (10):
NPAS3 LRRC4C GALNTL6 IGSF3 SLC30A3 GNG13 SPON1 PLPP4 CDH12 CALB1
